Organism: Homo sapiens
Source: Enrichr library LINCS L1000 Chem Pert
Set type: genes differentially expressed after treatment with a drug or compound
Resource: https://clue.io/

Up-regulated or higher (88):
- ACSF2 (acyl-CoA synthetase family member 2)
- ADCY2 (adenylate cyclase 2)
- ADH5 (alcohol dehydrogenase 5 (class III), chi polypeptide)
- ANP32A (acidic nuclear phosphoprotein 32 family member A)
- APOE (apolipoprotein E)
- ARID5A (AT-rich interaction domain 5A)
- ASRGL1 (asparaginase and isoaspartyl peptidase 1)
- ATP11A (ATPase phospholipid transporting 11A)
- AURKA (aurora kinase A)
- BCR (BCR activator of RhoGEF and GTPase)
- BMP3 (bone morphogenetic protein 3)
- BTF3P11 (basic transcription factor 3 pseudogene 11)
- C11ORF48
- C2CD5 (C2 calcium dependent domain containing 5)
- C5 (complement C5)
- CA14 (carbonic anhydrase 14)
- CALY (calcyon neuron specific vesicular protein)
- CBLL1 (Cbl proto-oncogene like 1)
- CCL25 (C-C motif chemokine ligand 25)
- CCR9 (C-C motif chemokine receptor 9)
- CDH3 (cadherin 3)
- CDHR1 (cadherin related family member 1)
- CHRDL1 (chordin like 1)
- CHRNG (cholinergic receptor nicotinic gamma subunit)
- CLEC4A (C-type lectin domain family 4 member A)
- COL8A2 (collagen type VIII alpha 2 chain)
- CPA4 (carboxypeptidase A4)
- CPD (carboxypeptidase D)
- CPED1 (cadherin like and PC-esterase domain containing 1)
- CROCC (ciliary rootlet coiled-coil, rootletin)
- CTF1 (cardiotrophin 1)
- CYP2W1 (cytochrome P450 family 2 subfamily W member 1)
- DCAF10 (DDB1 and CUL4 associated factor 10)
- DIAPH1 (diaphanous related formin 1)
- DNAH9 (dynein axonemal heavy chain 9)
- DOCK6 (dedicator of cytokinesis 6)
- DRD2 (dopamine receptor D2)
- DTL (denticleless E3 ubiquitin protein ligase adapter)
- DYNC2LI1 (dynein cytoplasmic 2 light intermediate chain 1)
- EDA (ectodysplasin A)
- ELAVL1 (ELAV like RNA binding protein 1)
- EMC7 (ER membrane protein complex subunit 7)
- EMX1 (empty spiracles homeobox 1)
- ENTREP3 (endosomal transmembrane epsin interactor 3)
- EPN2 (epsin 2)
- EPOR (erythropoietin receptor)
- ERLIN1 (ER lipid raft associated 1)
- EZH1 (enhancer of zeste 1 polycomb repressive complex 2 subunit)
- EZH2 (enhancer of zeste 2 polycomb repressive complex 2 subunit)
- FAM149B1 (family with sequence similarity 149 member B1)
- FBXO9 (F-box protein 9)
- FERRY3 (FERRY endosomal RAB5 effector complex subunit 3)
- FOXRED2 (FAD dependent oxidoreductase domain containing 2)
- GNB5 (G protein subunit beta 5)
- GREM2 (gremlin 2, DAN family BMP antagonist)
- GRID2 (glutamate ionotropic receptor delta type subunit 2)
- GRIK1 (glutamate ionotropic receptor kainate type subunit 1)
- HSD17B11 (hydroxysteroid 17-beta dehydrogenase 11)
- IGFBP1 (insulin like growth factor binding protein 1)
- IGFBP2 (insulin like growth factor binding protein 2)
- JUN (Jun proto-oncogene, AP-1 transcription factor subunit)
- KCNK5 (potassium two pore domain channel subfamily K member 5)
- LRPAP1 (LDL receptor related protein associated protein 1)
- MAIP1 (matrix AAA peptidase interacting protein 1)
- MNAT1 (MNAT1 component of CDK activating kinase)
- MVB12B (multivesicular body subunit 12B)
- NOS3 (nitric oxide synthase 3)
- NOTCH1 (notch receptor 1)
- NR0B1 (nuclear receptor subfamily 0 group B member 1)
- NR0B2 (nuclear receptor subfamily 0 group B member 2)
- NRF1 (nuclear respiratory factor 1)
- NUP153 (nucleoporin 153)
- PAX4 (paired box 4)
- PCDH7 (protocadherin 7)
- PCLAF (PCNA clamp associated factor)
- PHKB (phosphorylase kinase regulatory subunit beta)
- PLCE1 (phospholipase C epsilon 1)
- POLE2 (DNA polymerase epsilon 2, accessory subunit)
- PTPRC (protein tyrosine phosphatase receptor type C)
- RBM15B (RNA binding motif protein 15B)
- RPA2 (replication protein A2)
- SLC27A3 (solute carrier family 27 member 3)
- SNCA (synuclein alpha)
- SOX11 (SRY-box transcription factor 11)
- TNK2 (tyrosine kinase non receptor 2)
- TRIM13 (tripartite motif containing 13)
- UBE2C (ubiquitin conjugating enzyme E2 C)
- WASHC3 (WASH complex subunit 3)

Down-regulated or lower (27):
FN1, COL2A1, MELK, ABHD6, MTERF3, ALDH4A1, IL16, EP300, CYP1A1, ITIH4, HS6ST1, RECK, CLN5, CLN3, ARID3B, EML3, COL10A1, FXYD7, EED, CYP4F11, CHD3, CASKIN2, OR2W1, TOMM70, DTNB,
ARL6IP4, COPB2

Gene set: CPC019 PC3 6H-BRD-K31706415-10.0
